Organism: Homo sapiens
Source: Harmonizome dataset LINCS L1000 CMAP Chemical Perturbation Consensus Signatures
Set type: small molecule perturbation
Association: gene-small molecule associations by differential expression of gene following small molecule perturbation
Measurement: gene expression by L1000 assay

Increased expression (258):
ASMTL-AS1, ADCY8, GP2, KYAT3, MIR124-1HG, KIAA0319, SLC25A30, BCL7B, POLDIP2, MYOM1, MALT1, VTI1B, DGCR11, ITGBL1, LRRC61, ATP12A, PDIA5, PSMB4, POFUT1, GTF2H5, PEAK1, UCP3, YIPF2, MROH7, FBXL2,
ZPR1, SLC37A1, GMPR2, NKX6-1, MUC5AC, JMJD7, CCT6A, LINC00472, AIP, PAQR4, TNFRSF9, LSM6, ST7, FPR1, DLGAP1, CRYAB, MON2, TRPC2, OMG, CACNG5, EXOSC7, MTCH2, PARP3, ZNF282, BARX2,
HS3ST1, SCMH1, ANP32B, ALOX15, SLFN12, WTAP, KAT5, NKX2-5, IFNB1, SETDB1, RPS14, AGO4, MAGEH1, TSPOAP1, CCKAR, MITF, CAPN1, SUMO3, PLA2G2D, RNF146, TECTA, HAUS4, CSN1S1, CCNO, CUTC,
C14orf93, PLXNB1, TCEA2, NIT1, PAOX, SNHG32, FOXJ1, CORT, COPZ2, GORASP1, ERICH1, RPL32, GCNT1, SLC67A1-AS, FUZ, PCDHB12, APH1B, ENTPD3, TMED1, ATP7B, SSH3, SLC9A8, RPL41, BBOF1, SKI,
EIF3F, ASH2L, CLCN6, OPCML, KIF25, MAD2L1, ACVR2B, DPP3, ALX1, TBC1D5, PTS, CHRNB2, IL15RA, B9D2, GTF2A2, FOLR2, VAPB, RPS16, RSRC1, E2F5, PSMB5, RNF121, FUT2, USF2, GSTP1,
RBM23, ID1, RWDD2B, GEMIN2, HLA-DMB, RPL21, ARHGEF17, SPA17, FGGY, GLMN, POLD2, CCT7, TEX30, ZNHIT3, SLC35C1, OLFML2B, NELFCD, ERCC1, DDHD2, ALDH3B1, POLR1F, PPP1CA, GDAP1L1, ZPBP, BRINP2,
COPS6, CKMT2, ADGRF1, RNF141, LOX, RPL35A, CD14, SMARCE1, CASP4, TIAL1, GDF9, HNF1B, STOML2, TBC1D2, MTHFR, SPAG4, SPX, BECN1, ASCL1, IL21, PLCD1, RBM3, TINF2, PTGES2, MS4A5,
NDUFB2-AS1, TZMP1, PRCP, RPS19, MKS1, FGD1, LMF1, MECR, TRIM13, TSPAN1, KCNQ3, A4GALT, B4GALNT1, DYNLRB1, SLC19A4P, GALE, DRAP1, SIAH2, DGUOK, BDH1, RPA2, ASIC4, LSM2, ANO2, TTC4,
GP1BA, DIO3, ARL6IP5, RCC1L, NIPAL2, DUS4L, METTL9, ZBTB14, UTY, FAF1, NSD3, PAX9, HEXA, MPHOSPH10, CDC123, GFUS, BASP1, HSPA14, PLA1A, VAV1, TRAK1, TAAR5, RARB, CCN3, HNMT,
RCN2, TIMM8B, C3AR1, MCF2L, ELF3, FAM149B1, PPP2R2D, HNRNPDL, CHAF1B, OLIG2, SEPTIN11, PCID2, SCAF8, POU6F1, LARP7, STAMBP, PSMC1, SS18L2, CRYZL1, ZFP64, IL12RB1, ATG5, ZNF33B, AQP5, POFUT2,
ADRB3, POMZP3, FAAP24, RIT1, H6PD, WBP1L, COMMD4, NUDT1

Decreased expression (347):
ZNF549, WRNIP1, ZNF695, TAS2R4, INSRR, SYNGR4, CNGA3, PCDHA6, HOXA2, ZNF41, SSTR1, KRTAP4-7, DENND2A, ADCY10, POLR3G, ATP1B4, SEC14L4, GRAP, SSTR3, SPRY4, TAAR2, MMRN2, POU2F3, TAAR3P, DCC,
DNAJC28, MTUS2, GP6, GLRA1, TAS2R16, TES, RFPL1, TRAF3IP3, SMIM2, RAPGEF5, ENTPD5, GALR3, FBXO4, FOXH1, SH2B1, SLC28A2, NR5A2, RXRG, NAT2, SCN4A, PHF24, HAO2, ITGB1BP2, CHODL, WDR7,
LDHAL6B, IFNA8, CMKLR2, UCN, IFNA5, OPRM1, DDX5, GNRH1, SLC9A2, FCN2, PAX4, OR3A1, GIPC2, DPPA4, GFOD1, OR2J3, PMCHL1, SCN11A, DRD4, KLHL4, HOXA4, FBXW2, MYH4, SAP30L, IFNA6,
MTNR1A, GSTA3, NOS2, ZNF440, GPATCH2L, DUS2, SLC8A1, TAS2R9, MYBPC2, MYH15, SAGE1, AFAP1, CCDC82, KHK, CRYGC, KDR, TMC7, LPAL2, PCDHGC3, RSPH6A, MYH8, RAP1GAP2, UNC93A, TFAP2B, DIO1,
OPN1SW, CDKL5, DNAH9, ANK3, FKBP1A, DRD3, NARS1, FABP1, COL13A1, ADAM23, TIMM44, MUC7, TNP2, SGSM3, PCK1, STAT1, ZNF235, TXNL4B, CAPRIN2, CLEC1A, PKD2L2, PPP2R5B, LY6G6C, CD5L, GTPBP10,
CLCA3P, MYCT1, ZP2, ITSN2, MOS, BPY2, OR7A17, MPZ, SLC12A2, AKR1D1, SLC16A2, VPS35, MIA2, INPP5K, H2BC17, FETUB, SLC25A42, PSIP1, AZGP1P1, PPP1R14D, PDE6C, FRMPD1, CA5BP1, PSG9, ICAM5,
OR2B6, FAM163A, KLKB1, ROCK2, MLN, KIAA0408, RBMY2FP, DCHS1, PLSCR2, THAP9, RIC8B, ATXN3L, AMMECR1, THPO, CYB5R2, BPNT1, G6PC1, PIPOX, ETNK2, AGFG2, GALNT8, EIF4G2, PPP4R4, RFNG, ABCB9,
CNGB1, CDH5, SMC5, EFCC1, CUL3, VAMP2, UBE3B, DSC1, CPA4, GOSR2, WBP4, RAPGEF4, IL2RG, KLHDC8A, COQ8B, GUCY2F, LSG1, SNX29P2, RPUSD2, KL, TENM1, CBLL1, CCDC47, PDE11A, NAT8B,
GPR176, FBXO28, TSPAN2, OMP, ART4, DENND5B, GHR, PACSIN2, POU1F1, RHD, PRKACA, APOBR, TULP2, TSPAN7, ALOX12B, SEPTIN6, ADRA1D, UGT2A3, HNF4G, TAS2R3, CYTH4, LRIT1, L1TD1, IFI6, CUBN,
CALML5, SLC47A1, CHD1, ARL15, SRY, ESR2, PPIP5K2, PWAR5, MAGEB3, SLC7A9, SEPTIN2, ZZEF1, ARMC9, BTBD18, CRYBG1, CNTNAP2, DSG1, HAPLN1, ANKRD40CL, CARD10, RPS6KA1, G6PC2, HAGH, ELOVL4, DHFRP3,
ATP11B, NEK1, BOK, RASSF8, SCN9A, CA4, ATP5F1B, NR1H2, PDC, RUNX1T1, RGSL1, KCNK7, FAM186A, IL36G, CILK1, TRIM46, CRHR2, IRF7, FOXD3, SPRYD7, PSORS1C1, FRS2, SUN1, ZMIZ1, KCTD3,
MTTP, METTL16, KCNAB3, CHP2, CCIN, SLC4A3, USP6NL, B3GALT5, CYP3A7, DIS3, NES, LARP4, HOXD1, HAND2, QPCTL, EPB41, SLC25A44, PRR15L, GATA6, PANK3, HTN3, ICE1, DEGS1, SAR1A, SSTR2,
HSPA12A, LBX1, BUB3, OTUD4, ST6GALNAC4, PROC, NVL, DPYSL2, NR5A1, GRIN2B, SLC17A1, IMPG2, LOC100130331, ALLC, KPNA1, ADH6, SRGAP3, CETP, FGL2, KCTD13, NEDD4L, PTPRZ1, ABCA8, SULT2A1, H3-3B,
WNT1, HSD3B1, LRTM1, PAH, OR2B2, ARSA, FABP7, ERN1, ZDHHC8BP, TMEM158, FAM234B, PRDM14, PCDHB8, RLBP1, EFNB1, MAP4K5, PPP3R1, KRT1, SOX3, VENTXP1, SOX30, CBX7

Gene set: BRD-K09895564
